Organism: Mus musculus
Source: Enrichr library Gene Perturbations from GEO
Set type: genes differentially expressed after knockdown, knockout, mutation or overexpression of the named gene
Resource: http://www.ncbi.nlm.nih.gov/geo/

Up-regulated or higher (377):
2610307P16Rik, 2810416G20Rik, 3110080O07Rik, 4732423E21Rik, 4833419E13Rik, 4833447P13Rik, 4930506C21Rik, 5230400M03Rik, 5430437J10Rik, 5930433N17Rik, 6330575P09RIK, 9530053H05Rik, A130001G05Rik, A230058F20Rik, A530030E21Rik, A630057N01Rik, AB124611, Abcd1, Ccr9, Acod1, Adamtsl2, Adap2, Ahnak, AI317158, AI447881,
Ankrd52, Apod, Apof, Apol7c, Arid3a, Arl2bp, Atp1a3, Atp1b1, Atp8b4, AU021128, Auts2, AW050198, B3galnt1, BB163080, BC035044, BC064078, BC147527, Bcl11a, Bcl2a1a, Bcl3, Blnk, Bloc1s2, Btla, C030007I01Rik, C030009O12Rik,
C030013G03Rik, C030026M15Rik, C230085N15Rik, C3ar1, C530007A02Rik, C530045E16Rik, Cadm1, Cadm3, Calm4, Camk1d, Carmil1, Ccl1, Ccl22, Ccnd1, Ccr2, Ccr6, Cd180, Cd2, Cd209c, Cd209d, Cd22, Cd300lf, Cd52, Cd53, Cd68,
Cd7, Cd74, Cd83, Cdkn2c, Ceacam1, Cfp, Chdh, Ciita, Clec10a, Clec1b, Clec4a2, Clec4b1, Clec4n, Cmah, Cmpk2, Cntnap1, Cox6a2, Cpa3, Csf1r, Csf2rb, Csf2rb2, Ctnna1, Ctnnd2, Ctsa, Ctsg,
Ctsh, Ctss, Cx3cr1, Cxcl10, Cxcr3, Cybb, Ahrr, Cyria, Cysltr1, D5Ertd700e, Ddx60, Dhx58, Dlk1, Dpp4, Dse, Dtx4, Dusp22, Ecm2, Eepd1, Efhd1, Elane, Eldr, Evi2a, Evl, F13a1,
Fcer1g, Fcgr2b, Fcor, Fgr, Fpr2, Gas7, Gbp10, Gbp8, Gm19345, GM20066, Gm20559, Gm9706, Gpr183, Gpr34, Gramd2b, Gria2, Gria3, Grk3, Gsn, H2-Aa, H2-Ab1, H2-DMa, H2-DMb1, H2-DMb2, H2-Eb1,
Havcr1, Hck, Helz2, Hes6, Hlx, Hp, Ifi205, Ifi209, Ifi213, Ifi27l2a, Ifi44, Ifit1, Ifit3, Ifngr2, Igkj1, Igsf6, Iigp1b, Il10ra, Il13ra1, Il1b, Il31ra, Il4i1, Il6st, Insyn2b, Irf4,
Irf7, Irf8, Irf9, Irgm2, Itga1, Itgam, Itgax, Itgb2, Itgb7, Jun, Klf4, Klhl30, Klra17, Klrb1f, Klrd1, Klrk1, Kmo, Kynu, Lad1, Lbh, Lgals1, Lgals3, LHFP, Lifr, Lmo4,
LOC102634034, Lpl, Lpxn, Lrrtm2, Lsp1, Ly6a, Ly6c1, Ly6d, Ly86, Ly9, Lynx1, Lyz2, Marchf1, Marchf9, Marcks, Marco, Mcpt4, Mcpt8, Meis3, Methig1, Milr1, Mpeg1, Mpo, Mreg, Ms4a2,
Ms4a4b, Ms4a4c, Ms4a6b, Ms4a6c, Msantd1, Mx1, Mx2, Mycl, Myo1f, Napsa, Net1, Nfam1, Nfil3, Niban3, Nlrx1, Nrp1, Nxpe4, Oas1g, Oas2, Oas3, Oasl2, Olfm1, Id3, P2rx5, P2rx7,
P2ry12, P2ry13, P2ry6, Pacsin1, Padi2, Parvb, Phf11a, Pid1, Pira1, Pira11, Pira6, Pirb, Plac8, Pld4, Plekha1, Plekhm3, Pltp, Plxnc1, Pmaip1, Ppbp, Ppfia4, Ppp1r16b, Prkcb, Prkcd, Prkcg,
Pros1, Prr5, Prtn3, Ptger4, Pxdc1, Rag1, Rasgrp4, Rgl1, Rassf4, Rnd3, Rogdi, Rsad2, Rtn4rl1, Rtp4, Runx2, Rxrg, S100a8, S1pr5, Scn3a, Scpep1, Sdc4, Sell, Sema4b, Sema6d, Serpinc1,
Sh2d1b1, Sh3tc1, Siglece, Sik1, Sirpa, Slc15a3, Slc16a7, Slc27a2, Slc29a3, Slc2a6, Slc35d3, Slc41a2, Slc46a3, Slc6a12, Slc6a4, Slc9a7, Slfn2, Slfn8, Slpi, Sorl1, Sp100, Spaca9, Spib, St6gal1, St8sia1,
Stat1, Stat2, Stk10, Tbc1d1, Tbc1d8, Tcf7, Tcstv3, Tcstv6a, Tent5a, Tet2, Tfrc, Tgtp1, Themis2, Tifab, Tle3, Tlr1, Tlr7, Tlr9, Tmed3, Tmem163, Tmem229b, Tmem268, Tmem50b, Tmem51, Tnfaip8l2,
Tor1aip1, Tpm2, Tpm4, Traf5, Trim12c, Trim30a, Trim30d, Trim36, Tspan2, Tspan33, Ttc23, Tubb2a, Tulp4, Tyrobp, Ube2l6, Unc93b1, Upb1, Usp18, Wfdc21, Xaf1, Xcl1, Zbp1, Zeb2, Zfp36l1, Zfp503,
Zfp811, Zfta

Down-regulated or lower (222):
A030001D16Rik, Faah, Casp12, Mylk, Pcp4l1, 8430419K02Rik, Myo1e, Sec14l2, Gas2, Elovl7, Sirt5, Emid1, Glrx, Ctla2b, Armcx2, Tars3, Ltc4s, 4932427H20Rik, 4933430I17Rik, Pygl, Pbx3, Ltb, Clec2d, Hbegf, Mdfi,
Fstl1, Trim6, Aatf, Focad, Muc13, LOC100503676, Tek, 6720427H10Rik, Col4a2, Nlrc3, Nrarp, Ctla2a, Podxl, Cabp1, Prss59, Itga5, Arhgef5, Prkcq, Egln3, Rab11fip1, Tex16, 5430411C19Rik, Pkia, Ca2, Adgrl4,
Khdrbs3, Nefh, Endod1, Cish, Trim16, Gja1, Ssc4d, Exoc3l2, Dhrs3, Pim2, Plscr2, Hebp1, Rhoj, Serpina3g, 1810073O08Rik, Pdcd1lg2, Il11ra1, Gjb3, Rrp12, Vamp5, Myct1, Spr, Ppic, Tmem40, Ly75,
Rab20, Arxes2, Ttc8, Irf6, Tmc4, Vipr2, Csf3r, Tbc1d8b, Smpdl3a, Mettl27, Eda2r, Pam, Itga6, Ropn1l, Wdr55, Scd1, D630039A03Rik, Mdga1, Pcdh7, Epb41l3, Rec8, Selenom, Kcnk5, Socs2, Gm19696,
Rab26, Sox12, Krt18, Pgm2l1, Tnfrsf21, Gata3, Eya2, Guca1a, Lap3, Elapor2, Gchfr, Pdzk1ip1, A730056I06Rik, Nfe2, Map7, Pycr1, Tfec, Fkbp9, Erg, Gcsam, Mtap, 9930012K11Rik, Clnk, Bicdl1, Mars2,
Dab2ip, Mmrn1, Grb10, Ppa1, Lax1, Zfp566, Dars2, Slc25a32, Zfp949, Slc6a15, Peg10, Tjp1, Crispld1, Polr1b, Fgd5, Hemgn, Lypd6b, Daglb, Slc22a3, Shank3, Zfp820, Ppp1r3b, Ephb4, Gstt3, Slc28a2,
Erf, A730089K16Rik, Arhgap29, Lca5, Nln, Rnf125, Fzd6, Coprs, Tie1, A930037O16Rik, Robo4, Gng11, Gucy1a1, Gsta4, Npm3, Clec4e, Tmem254, Gem, Pck2, Rhpn2, Id1, Prnd, Spats2, Alpk3, 4930486L24Rik,
Layn, Fgfbp3, Rab4a, Abcc4, Xrcc5, Nfix, Tmem238, Tslp, Yes1, Cdk18, Angpt1, F2r, H4c8, Pglyrp2, Tfr2, Gzmb, Mpl, Nherf2, Gm5600, Ankrd29, Itih5, Crim1, Marveld2, Padi4, Pwwp2b,
C430002N11Rik, Il17re, Plscr4, Dtnbp1, Rdh13, Zfp772, Rangrf, Cpne2, Procr, Stk39, Col4a1, Cd55, Hoxb5os, Tst, Areg, Mycn, Mcrip2, Fam185a, Acsf3, Emilin2, Abca2, B3gnt7

Gene list: Nfix KD mouse GSE45492 sample 2846
Study: GSE45492
